Organism: Homo sapiens
Source: Enrichr library LINCS L1000 Chem Pert Consensus Sigs
Set type: genes differentially expressed after treatment with a drug or compound
Resource: https://maayanlab.cloud/sigcom-lincs/#/Download

Up-regulated or higher (247):
PTPRZ1 HAMP KRT19 KRAS LPAR6 GALNT11 AZGP1 SPON1 EDN3 PRELID3B PDLIM3 TXNDC9 MARCO GTPBP8 MEF2C IL13RA2 PAQR3 CYTIP POR SFRP1 DEFB1 FCGR2B RAB2A PRDX4 CD200
KLK8 FASTKD3 RACGAP1 SOX11 SUB1 TOX TYMS CCNB1 CASP10 MGAM CCND2 F13A1 PMM2 APOA1 PRKAG2 MAMLD1 MLXIP TCF21 NUSAP1 IMPA2 PEX2 SP3 GUCY1A1 SERPINF1 AKR1B10
ID2 CISH MAN1A1 HLA-DQA1 NBPF10 AGAP1 RRM2 CRIP1 MTRR ANPEP AGPAT5 CLPX MXRA7 MAP7 CRABP2 MLF1 VSIG4 SCNN1A LACTB2 CEMIP GATM COQ2 LRRC8B ABHD10 ASL
TUBB2A MFAP4 NPTX2 HBS1L CLEC3B MB DCP2 TIMM9 SCRG1 TPPP3 FABP7 CXCL8 UGP2 DPYSL3 LAD1 NPEPL1 GNAS MOXD1 ZBTB18 CXCL14 CFD RNASE1 MBP S100A8 TMEM176B
DPYSL2 MYB LPCAT1 MSLN MN1 KRT7 LAPTM4B GLO1 TYRP1 KRT18 MPC1 TRIP13 HPGD F2RL1 CRABP1 ARHGEF4 PCOLCE2 SAMSN1 AMD1 HMGB3 RCAN2 GPX3 PTGIS QPRT IL1RAP
PEX3 NMU GAMT CYBRD1 LCN2 RESF1 PCNA YBX3 GAS7 CDK1 ANXA4 PHYH KDELR3 TFB2M INAVA SPINT2 PDLIM2 LTF SCGB1A1 AKR7A3 HNRNPL DPYD MFAP5 ALOX5 COL6A2
LRRC40 FCGR2C GCNT3 S100A14 SPATS2L CHP1 KLK5 CSGALNACT1 PLEKHB1 FOLR1 MCM6 COMMD8 ATP2B1 AEBP1 PDZK1IP1 MDK SERPINE2 STAT4 JPT1 KLK6 FCGR2A ARMCX1 FKBP5 WASF1 TMEM176A
ANK2 CCL20 S100A9 GLS GIMAP6 PSMB3 PLAGL1 RUNX1 JUP KRT8 SERPINA1 IFI30 FAM3C IL17RB SMARCD3 SMPDL3A PRNP FZD7 RBM3 ILF2 TNFRSF10B DCN GNG7 DNTT ENC1
THBS2 TST BBOX1 PBK VDAC1 CXCL12 GRIA2 FBLN5 GMFB IL27RA EPCAM TMEM38B FXYD6 SEC23A CRISPLD2 EIF4E2 FOXG1 SUCLG1 STK26 TIPRL F12 PSMD14 HAT1 CLDN4 CCR2
SLC27A2 IKZF1 PON3 AHR KLK7 PROM1 LPAR2 DSE OLFM4 DOK5 RBP1 CDH1 CRY1 PON2 CCL21 NUTF2 OAT SMAGP COL6A1 S100A7 MAD2L1 EPHA3

Down-regulated or lower (239):
ABCC5 ACACB ACTG2 ADIPOQ ADIRF ADRB2 AGR2 AHNAK AHNAK2 ALCAM ALDOA ANXA5 APOL1 APOLD1 ATF3 ATP8B1 BASP1 BHLHE41 BST2 C2CD5 CACNA1D CADPS2 CAV1 CD36 CDK14
CDKN2A CEACAM5 CEACAM7 CENPE CHAC1 CHIC2 CHIT1 CLDN1 CLIC3 CLU CNOT4 CNPY3 COQ8A CORO2A COXFA4L2 CRISP3 CSF2RB CST1 CUTA CUX1 CXADR DAAM1 DCSTAMP DDIT3 DDX21
DDX42 DHDDS DMTF1 DNAJA3 DNAJB2 DNAJC12 DUSP5 EIF2S3 ELP1 ENTPD3 ERAP2 ERP29 ESR1 FABP4 FBP1 FLNA FOXE1 FRAT1 FSTL1 FXR1 G0S2 GALNT12 GBE1 GJA1 GMDS
GNAQ GPER1 GPI GRB7 GSDME GSTM3 HBD HDGFL3 HK2 HLA-DRA HMG20B HOOK2 HSPA5 ID4 IDO1 IFI27 IFI44L IL1RN INHBB IRS1 ITGA3 ITGA6 ITGB3 ITPKB JADE1
JARID2 KANK1 KCTD12 KIF20A KIF2C KLF5 KRT14 KRT17 LEF1 LEP LONP2 LOXL2 LRRN3 MAN2A1 MBD2 MCAM MECOM MED13 MEIS1 MKNK2 MMP10 MMP12 MMP19 MMP9 MNAT1
MOAP1 MPHOSPH8 MRPS16 MSN MUC5B MX1 MYLK NANS NAV2 NEDD9 NFATC3 NPIPB3 NR1H3 NRIP3 NTS NVL OAS1 OAS2 OFD1 OLFM1 OSBPL10 OXA1L PALMD PAN2 PAWR
PBX1 PBX3 PC PDCD4 PDE8B PEX6 PF4 PGAM1 PILRB PLA2G7 PLAAT3 PLCE1 PLEK PLIN1 PLOD2 PPBP PPP1R15A PSAP PTCH1 PTPRM RABEP2 RABGAP1 RALBP1 RDH5 RET
RFTN1 RGCC RGL2 RGS13 RGS4 RGS5 RRAGC RSRP1 S100A2 SCCPDH SCGB1D2 SCGB2A2 SCUBE2 SELP SEMA3F SEMA3G SFRP4 SIGLEC15 SLC1A4 SLC25A6 SLC38A1 SLC38A2 SLC44A4 SLC7A1 SND1
SPOCK1 SRGN STC2 SULT1C2 SWAP70 TBC1D2 TBC1D9 TBX3 TCAF1 TCF7 TCIM TESC TFF1 TFF3 TIE1 TIMP4 TLR4 TMT1A TOX3 TP53BP1 TP63 TRAPPC3 TRPM4 TSPAN12 TWIST1
UPF3A UPK1B USP6NL VAMP1 VEGFC VIM VNN1 VWF WDR7 XK YME1L1 ZFC3H1 ZNF185 ZNF91

Set: Ly-Ester
